Gene set: Bosentan (hydrate)_NCI-H2347
Species: Homo sapiens
Database: Harmonizome dataset Tahoe Therapeutics Tahoe 100M Perturbation Atlas
Description: Bosentan (hydrate) perturbation in NCI-H2347 cell line (Tahoe Therapeutics)
Set type: drug perturbation
Association: gene-drug perturbation associations by differential expression of gene following drug perturbation
Measurement: gene expression by RNA-seq

Increased expression (100):
- HSPA5 (heat shock protein family A (Hsp70) member 5)
- NPM1 (nucleophosmin 1)
- HSP90AB1 (heat shock protein 90 alpha family class B member 1)
- NAMPT (nicotinamide phosphoribosyltransferase)
- FXR1 (FMR1 autosomal homolog 1)
- HSP90B1 (heat shock protein 90 beta family member 1)
- EEF1A1 (eukaryotic translation elongation factor 1 alpha 1)
- TBL1XR1 (TBL1X/Y related 1)
- HSPA8 (heat shock protein family A (Hsp70) member 8)
- MATR3 (matrin 3)
- DHX15 (DEAH-box helicase 15)
- RAD21 (RAD21 cohesin complex component)
- MAL2 (mal, T cell differentiation protein 2)
- MSMO1 (methylsterol monooxygenase 1)
- SLC5A3 (solute carrier family 5 member 3)
- NCKAP1 (NCK associated protein 1)
- USP3 (ubiquitin specific peptidase 3)
- ZNF292 (zinc finger protein 292)
- ARRDC3 (arrestin domain containing 3)
- HNRNPA2B1 (heterogeneous nuclear ribonucleoprotein A2/B1)
- STT3B (STT3 oligosaccharyltransferase complex catalytic subunit B)
- TOP2B (DNA topoisomerase II beta)
- PAPOLA (poly(A) polymerase alpha)
- HMGB2 (high mobility group box 2)
- ERO1A (endoplasmic reticulum oxidoreductase 1 alpha)
- SSBP2 (single stranded DNA binding protein 2)
- DNAJC5 (DnaJ heat shock protein family (Hsp40) member C5)
- UBQLN1 (ubiquilin 1)
- RYBP (RING1 and YY1 binding protein)
- DDX5 (DEAD-box helicase 5)
- ECT2 (epithelial cell transforming 2)
- KDM3A (lysine demethylase 3A)
- SMG7 (SMG7 nonsense mediated mRNA decay factor)
- FHIT (fragile histidine triad diadenosine triphosphatase)
- ITGB1 (integrin subunit beta 1)
- RPL4 (ribosomal protein L4)
- TFG (trafficking from ER to golgi regulator)
- HNRNPU (heterogeneous nuclear ribonucleoprotein U)
- HNRNPDL (heterogeneous nuclear ribonucleoprotein D like)
- VAPA (VAMP associated protein A)
- CAMTA1 (calmodulin binding transcription activator 1)
- CDC73 (cell division cycle 73)
- ACSL3 (acyl-CoA synthetase long chain family member 3)
- CCNL1 (cyclin L1)
- GARS1 (glycyl-tRNA synthetase 1)
- ASPH (aspartate beta-hydroxylase)
- HIF1A (hypoxia inducible factor 1 subunit alpha)
- NEK7 (NIMA related kinase 7)
- KPNA1 (karyopherin subunit alpha 1)
- NPTN (neuroplastin)
- HNRNPA1 (heterogeneous nuclear ribonucleoprotein A1)
- CDC50A (cell division cycle 50 P4-ATPase accessory subunit A)
- CLINT1 (clathrin interactor 1)
- DHX9 (DExH-box helicase 9)
- PELI1 (pellino E3 ubiquitin protein ligase 1)
- DDX3X (DEAD-box helicase 3 X-linked)
- PRKDC (protein kinase, DNA-activated, catalytic subunit)
- CPNE8 (copine 8)
- ATP13A3 (ATPase 13A3)
- LRRC1 (leucine rich repeat containing 1)
- KHDRBS3 (KH RNA binding domain containing, signal transduction associated 3)
- FAR1 (fatty acyl-CoA reductase 1)
- PPME1 (protein phosphatase methylesterase 1)
- RPL3 (ribosomal protein L3)
- ANXA5 (annexin A5)
- SERINC1 (serine incorporator 1)
- CANX (calnexin)
- HNRNPR (heterogeneous nuclear ribonucleoprotein R)
- PTK2 (protein tyrosine kinase 2)
- OLA1 (Obg like ATPase 1)
- NUP58 (nucleoporin 58)
- AHR (aryl hydrocarbon receptor)
- FIP1L1 (factor interacting with PAPOLA and CPSF1)
- RYK (receptor like tyrosine kinase)
- ACTR3 (actin related protein 3)
- CD83 (CD83 molecule)
- WDR43 (WD repeat domain 43)
- RRAS2 (RAS related 2)
- IL6ST (interleukin 6 cytokine family signal transducer)
- OSBPL9 (oxysterol binding protein like 9)
- DSPP (dentin sialophosphoprotein)
- YWHAQ (tyrosine 3-monooxygenase/tryptophan 5-monooxygenase activation protein theta)
- EIF3A (eukaryotic translation initiation factor 3 subunit A)
- MSN (moesin)
- YTHDC1 (YTH N6-methyladenosine RNA binding protein C1)
- PJA2 (praja ring finger ubiquitin ligase 2)
- EIF4H (eukaryotic translation initiation factor 4H)
- RAD23B (RAD23 nucleotide excision repair protein B)
- HNRNPA3 (heterogeneous nuclear ribonucleoprotein A3)
- AGFG1 (ArfGAP with FG repeats 1)
- CYP51A1 (cytochrome P450 family 51 subfamily A member 1)
- TMEM39A (transmembrane protein 39A)
- IPO7 (importin 7)
- YWHAE (tyrosine 3-monooxygenase/tryptophan 5-monooxygenase activation protein epsilon)
- EIF3H (eukaryotic translation initiation factor 3 subunit H)
- RBFOX2 (RNA binding fox-1 homolog 2)
- METAP1 (methionyl aminopeptidase 1)
- PPP1R15B (protein phosphatase 1 regulatory subunit 15B)
- DPEP2 (dipeptidase 2)
- ARGLU1 (arginine and glutamate rich 1)

Decreased expression (100):
- FTL (ferritin light chain)
- TMSB10 (thymosin beta 10)
- PTMA (prothymosin alpha)
- GAPDH (glyceraldehyde-3-phosphate dehydrogenase)
- ACTG1 (actin gamma 1)
- NDRG1 (N-myc downstream regulated 1)
- S100A6 (S100 calcium binding protein A6)
- ITGA2 (integrin subunit alpha 2)
- MT2A (metallothionein 2A)
- POTEF (POTE ankyrin domain family member F)
- LAMB3 (laminin subunit beta 3)
- IFI27 (interferon alpha inducible protein 27)
- RPL35A (ribosomal protein L35a)
- HMGA1 (high mobility group AT-hook 1)
- PABPC1 (poly(A) binding protein cytoplasmic 1)
- RPLP2 (ribosomal protein lateral stalk subunit P2)
- RPS19 (ribosomal protein S19)
- FBXO32 (F-box protein 32)
- UBC (ubiquitin C)
- EIF1 (eukaryotic translation initiation factor 1)
- RPS3 (ribosomal protein S3)
- ZFP36L1 (ZFP36 like 1 zinc finger CCCH-type)
- IGFBP3 (insulin like growth factor binding protein 3)
- RPS8 (ribosomal protein S8)
- IFITM1 (interferon induced transmembrane protein 1)
- LIMCH1 (LIM and calponin homology domains 1)
- IFITM3 (interferon induced transmembrane protein 3)
- KRT7 (keratin 7)
- RPLP1 (ribosomal protein lateral stalk subunit P1)
- ISG15 (ISG15 ubiquitin like modifier)
- ALCAM (activated leukocyte cell adhesion molecule)
- RPS29 (ribosomal protein S29)
- IFI6 (interferon alpha inducible protein 6)
- TPT1 (tumor protein, translationally-controlled 1)
- HLA-A (major histocompatibility complex, class I, A)
- CSTB (cystatin B)
- LMNA (lamin A/C)
- S100A9 (S100 calcium binding protein A9)
- BASP1 (brain abundant membrane attached signal protein 1)
- LPP (LIM domain containing preferred translocation partner in lipoma)
- TPM4 (tropomyosin 4)
- SLC38A1 (solute carrier family 38 member 1)
- RPS13 (ribosomal protein S13)
- EXT1 (exostosin glycosyltransferase 1)
- RPL37A (ribosomal protein L37a)
- RPL8 (ribosomal protein L8)
- LMO7 (LIM domain 7)
- TM4SF1 (transmembrane 4 L six family member 1)
- RAB7A (RAB7A, member RAS oncogene family)
- RACK1 (receptor for activated C kinase 1)
- SH3KBP1 (SH3 domain containing kinase binding protein 1)
- ERBIN (erbb2 interacting protein)
- SOX4 (SRY-box transcription factor 4)
- PKM (pyruvate kinase M1/2)
- ITCH (itchy E3 ubiquitin protein ligase)
- SAMD4A (sterile alpha motif domain containing 4A)
- VIM (vimentin)
- RPL34 (ribosomal protein L34)
- ZSWIM6 (zinc finger SWIM-type containing 6)
- P4HA1 (prolyl 4-hydroxylase subunit alpha 1)
- RPS27 (ribosomal protein S27)
- GNAS (GNAS complex locus)
- RPS14 (ribosomal protein S14)
- SMURF1 (SMAD specific E3 ubiquitin protein ligase 1)
- ACBD3 (acyl-CoA binding domain containing 3)
- P4HB (prolyl 4-hydroxylase subunit beta)
- NPEPPS (aminopeptidase puromycin sensitive)
- FLNB (filamin B)
- RPS6 (ribosomal protein S6)
- TMSB4X (thymosin beta 4 X-linked)
- TPI1 (triosephosphate isomerase 1)
- G0S2 (G0/G1 switch 2)
- GOLGA4 (golgin A4)
- RPL19 (ribosomal protein L19)
- HLA-B (major histocompatibility complex, class I, B)
- KDM5B (lysine demethylase 5B)
- UBE2H (ubiquitin conjugating enzyme E2 H)
- CALM1 (calmodulin 1)
- GPRC5A (G protein-coupled receptor class C group 5 member A)
- RBM25 (RNA binding motif protein 25)
- RPS27A (ribosomal protein S27a)
- ANXA2 (annexin A2)
- RAB11FIP1 (RAB11 family interacting protein 1)
- RPL9 (ribosomal protein L9)
- RALGPS2 (Ral GEF with PH domain and SH3 binding motif 2)
- S100A10 (S100 calcium binding protein A10)
- WASF2 (WASP family member 2)
- ARID4B (AT-rich interaction domain 4B)
- ENO2 (enolase 2)
- RPL15 (ribosomal protein L15)
- RPL12 (ribosomal protein L12)
- ABL2 (ABL proto-oncogene 2, non-receptor tyrosine kinase)
- RPL28 (ribosomal protein L28)
- RPL31 (ribosomal protein L31)
- RPL37 (ribosomal protein L37)
- MYO1E (myosin IE)
- CD63 (CD63 molecule)
- RPL36 (ribosomal protein L36)
- RPL18 (ribosomal protein L18)
- COPA (coat protein complex I subunit alpha)
